BRD-K08458391
Homo sapiens, Harmonizome dataset LINCS L1000 CMAP Chemical Perturbation Consensus Signatures

Set type: small molecule perturbation
Association: gene-small molecule associations by differential expression of gene following small molecule perturbation
Measurement: gene expression by L1000 assay

Increased expression (269):
TPM1, ADAM8, EIF3E, TLR5, RAD21L1, KIF26B, PAM, EPRS1, MS4A2, ARHGEF26, PLS3, ZNF239, KTN1, ATG10, TLR2, KNL1, PFDN2, MET, ZNF81, LPAR2, LMO7, UTP18, GNG12, PDGFC, ATP13A3,
DCTD, CYP39A1, TMED10, NUP205, IFI16, NOAZFP, OLAH, HMBOX1, ADAM9, DERA, APOOL, EMILIN2, GPR75, TMOD2, MTMR7, NDUFA6, GP6, SPATA6L, RGS1, CDK2, ME1, MCFD2, CYP4B1, RGSL1, DNASE2B,
HLA-DPA1, KIF13A, ADAMTS6, GTPBP10, FCGR2B, SKAP1, FCGR2A, CST1, SGMS1, TMEM109, MORC1, YTHDC2, USH2A, CYSLTR1, HOXA2, SFTPB, ABI3BP, DDX1, ZNF80, SCRN3, EOLA2-DT, SERTAD2, ZNF814, OR1E1, ADCY7,
OLR1, CCDC144A, SLC4A1AP, EMP2, OR2B2, NEK1, SCUBE3, LCOR, LRP5L, ADAMTS20, TNS1, RAI14, ERBIN, ATRN, POSTN, SMR3A, BTF3, SSPN, MMP27, ZNF214, IL17A, DOCK10, HAS2, NARS2, PTPRC,
PRSS12, VGLL3, SEL1L, MAP3K7CL, MSTN, SNX19, ZNF484, GNPAT, PSMA3, ZC3H11A, RPL4, STAB1, CDC5L, NABP1, DPP4, TOM1L1, TRAPPC11, SPTLC3, LARP4, PPP1R3A, GTF2A2, LAMA4, AVIL, BGN, LRP6,
LIMCH1, AGFG2, HCN4, PTPN13, HERC3, RAB6A, DUSP12, TIMP3, UFC1, MCF2L2, GSAP, POU2F3, SH3TC2, H2BC5, MUC1, ELOVL5, NEMF, VLDLR, EMC2, MTREX, RARS1, IMPG1, THBS2, TAS2R3, SOAT1,
PLAC1, PAX4, MAP4K5, TRIO, PDZRN3, MYOF, PCDH11X, SIPA1L1, ZHX3, NEDD4, CSN2, TAS2R16, METTL18, SMC4, SMIM14, CLNS1A, SLC35B1, EEF1AKMT3, MOXD1, NAA11, SNX13, COMMD3, TMEM97, RGS5, PTPRK,
IRAK3, UNC5C, AFAP1, RAB25, TMED7, KRT34, NOD2, MPZL2, EIF2S2, PAPPA2, CELSR1, CDH13, RRP15, HSD17B4, HTN3, SLC20A2, PPEF2, FAM66D, PTPRF, PRKAG2, MBD4, GABRR1, EXOC6B, HS3ST1, ZNF750,
MECOM, CLEC4E, WNT2B, CLIP1, POGK, HEG1, BCLAF1, BRD7, VEGFA, CST2, CMA1, RSF1, CRYBA2, HNRNPA3P1, RARS2, ZNF532, KRT38, ARSJ, NIN, OPRM1, PPBPP2, CLIC4, MRPL48, TCF4, LUC7L2,
CEP170, POLR1HASP, MUC7, JAKMIP2, MYEF2, AGBL3, NPHP1, IL27RA, INHBA, SOX30, HRH4, PATJ, SCTR, GLRA3, N4BP1, TNNI3K, PLSCR2, TEAD3, SQLE, CYP2B6, CBX1, KRT12, ADAMTSL4, SERPINB7, MYOC,
HOXB2, ACAN, IFNA16, SLC35F2, GOLGA4, PBOV1, ARHGAP24, CDC123, PPWD1, THAP12, MAGIX, FAT1, NLRP1, SH2D4A, JPT2, SLCO2B1, ITGA9, NMBR, MRPL33

Decreased expression (346):
GPR137 VRK3 GIT1 KIF5C CBFA2T3 PCSK1N DMTN TAOK2 AKIRIN1 RHOB APOE AOC1 YBX2 SPAG11B LIPE FNDC4 CHPF B3GNT4 ATP5F1D THOP1 PIP5K1C PLCH2 NDRG4 ARF5 USP19
SNN PARD6A GRIK5 ZFYVE9 TMEM151B CDHR2 CASP5 VEGFB CHMP4A PPP2R1A GRK6 MTF2 IGSF1 LYRM9 SPHK2 SLC5A2 ATOH1 NCAPH RENBP TSSC4 PTH1R PHYHIP SIGLEC5 SH3GL2 PPP2R2D
MIR124-1HG TOM1L2 CAMK1 NHLH1 CHRNB2 SNAPC2 ALAS2 ERF TMEM59L VRTN P2RX2 HPS1 ECE2 LOC283683 IRF2BP1 MAP3K10 GDPD2 MATK ALDH4A1 MMP9 REEP2 CA11 SNCB TIMP2 AURKB
RNF186 ATP1A3 BIRC5 RND1 SLC8A2 EMC9 BLTP2 PPP1R17 PRKAR2B BSG KDELR1 GCK ERAL1 NFKBIA ALB ADAMTS13 OGDHL ATP2B3 DUSP8 CRHR1 EIF4A1 NSMF PTDSS2 NEURL1 LILRA3
TRAPPC14 NLGN3 TPSG1 PTGDS CFAP410 CCDC85B ATP6V0D1 IDUA AURKAIP1 NADK FZR1 PHB2 ADGRG3 PITX3 NNAT KIAA0513 STK11 DPY19L1P1 MYBPC3 ATP13A2 DNPEP MMP17 MT1G ZNF446 SCNN1D
BRD9 ZSCAN2 GPX4 DRG2 SYT5 PRAF2 ASIP SMG6 U2AF1 C21orf91 MISP XRCC1 MAZ SULT4A1 SYT1 HS6ST1 ACADS IRF3 SLC6A8 ZNF768 SPAG5 AGAP2 POM121 ITIH2 CAMP
REM1 DHX34 AQP7 ATP5MF FKBP1B ADORA1 COL18A1 NAPA RNF2 POLG POU5F1B PNKP HBQ1 RIMS3 DGAT1 KLK12 HR ABCA2 SSBP3 EPN1 RRAGD TUBA8 FBXL18 SLC66A2 GET1
RPLP1 RBM38 SERTAD3 WRAP53 AHSP XPNPEP2 RFC2 UBE2M STK25 A1CF CAPN10 SSUH2 BMP8A RFX2 TERT AKAP3 EPHA1 SYMPK DBNDD1 CDC34 DHRS7B CHPF2 MYBL2 MADCAM1 SNX17
GSDMD HPCAL4 MAP2K2 USP2 GPD1 PTCRA GNB1 DYRK1B CIDEC CEND1 SGTA GPAA1 DNAAF8 ACP5 FLOT2 USF2 NELL2 RUVBL2 NTAN1 STUM DGKQ RETREG2 CLPTM1 GPR173 AAMP
VSIG10 OXCT2 USP11 PIPOX PRKACB GRINA RPS6 EEF2 DEFA4 KCNK12 MXD3 C11orf21 PCBP3 TNP1 DALRD3 AFP ERI3 RAB3IL1 LMTK1 TEX264 MLXIPL CEBPA MUC3A LSR SCN1B
AP2S1 INTS11 MSRA OLFM4 PRKAR2A F3 BTBD2 BRSK2 COPS7B FBXO2 SNPH TMEM222 TRIM28 SLC25A11 KPTN SLC38A12 ASIC2 NUDT18 ABR CRYBB2 IP6K1 CACFD1 VPREB3 MED9 MAPK8IP2
DCAF11 HNRNPUL2 MT1F ASRGL1 TNFRSF10C ECHS1 RGS6 SMARCD2 CCDC9 MYCL FTL ISOC2 BICRA COL17A1 NSG1 RNF123 VPS51 MARCHF2 TOLLIP FUT3 ZFTRAF1 REG1B AGAP1 VAX2 ABHD17A
ZNF276 SLC29A3 ARHGAP4 RAPGEFL1 ACTL7B RPS14 SLC8B1 GSK3A FUT6 CEACAM8 STOM ACACB MZT2A CYTH2 ATP2A3 POR PLEKHJ1 CASZ1 EPAS1 NELFB SLC22A17 MAN1B1 DDX51 SBF1 CYTH4
PGLYRP1 LZTR1 CLDN15 METRN FAM53B FSD1 CSPG5 BRMS1 CENPO APOC2 WIPI2 SPTBN2 CCNF RNF208 NDUFV1 PLD3 DTYMK ZBTB7C KMT2D CLIP2 UBE2S
